Set: CPC020 VCAP 24H-BRD-K52522949-10.0
Species: Homo sapiens
Database: Enrichr library LINCS L1000 Chem Pert
Set type: genes differentially expressed after treatment with a drug or compound
Resource: https://clue.io/

Up-regulated or higher (43):
ADAMTS8, ADCK2, ADRA1A, APIP, ARHGAP25, ARHGAP28, ASPN, ATP2B3, ATXN1, BABAM2, BAZ2A, C4BPA, CACNA1I, CAPRIN1, CD33, CUL5, DAXX, DPF2, EGFR, FAM234B, GAPDH, GHR, HLA-DMA, IGHM, ITGA6,
KIF3B, L1CAM, LDB3, LMO4, LSM14A, MARS1, MBNL1, MIS18A, NPRL3, OTOF, PPFIBP2, PPIA, PRMT8, QKI, TALDO1, TANC2, TBC1D1, ZKSCAN5

Down-regulated or lower (78):
GART LDAH CDK2 MBNL2 ADGRB1 KIR3DL1 CLINT1 DOT1L ACSL5 ACAT1 DNAJC9 EPRS1 ATP2C1 TENT4A COBLL1 BAHD1 TPD52L2 ZMYM2 CDC45 EED SLC37A4 SINHCAF PRKACA DZIP3 STXBP1
FOLH1 DSG2 RPL39L CRYAB CORIN ARL4A YJU2 ELAVL2 CCND3 STK25 SMNDC1 DCK BACE2 CSRP2 CCND2 DFFB RRP8 BLCAP SEC22B BSPRY CLDN3 ENC1 EFCAB14 FGFR2 CRK
ATP7A UBE3C MSH6 ELP1 NIPSNAP1 IL1B C6orf62 GLOD4 GRN CTNNA1 CCNF CSGALNACT2 ACTG1 CPEB1 CHMP6 RBM6 TNIP1 HEXIM1 EPS8L2 APOO UBE3B MICALL1 ANO10 BZW1 COASY
DUSP4 CSRNP2 ATP6V1D
